Gene list: AZD8055
Species: Homo sapiens
Database: Enrichr library Proteomics Drug Atlas 2023
Set type: proteins whose abundance changes after treatment with a compound
Resource: https://www.nature.com/articles/s41587-022-01539-0

Up-regulated or higher (142):
- CBX7 (chromobox 7)
- PAM (peptidylglycine alpha-amidating monooxygenase)
- TRIM2 (tripartite motif containing 2)
- NLRX1 (NLR family member X1)
- GRB7 (growth factor receptor bound protein 7)
- NDUFA11 (NADH:ubiquinone oxidoreductase subunit A11)
- MT1F (metallothionein 1F)
- ADIRF (adipogenesis regulatory factor)
- KIAA1210 (KIAA1210)
- CYP24A1 (cytochrome P450 family 24 subfamily A member 1)
- REXO1 (RNA exonuclease 1 homolog)
- DUSP4 (dual specificity phosphatase 4)
- SYK (spleen associated tyrosine kinase)
- EXD2 (exonuclease 3'-5' domain containing 2)
- HDDC3 (HD domain containing 3)
- TK2 (thymidine kinase 2)
- HSD17B8 (hydroxysteroid 17-beta dehydrogenase 8)
- MSRB2 (methionine sulfoxide reductase B2)
- GRN (granulin precursor)
- ACSM3 (acyl-CoA synthetase medium chain family member 3)
- TSPAN3 (tetraspanin 3)
- CEP68 (centrosomal protein 68)
- TRHDE (thyrotropin releasing hormone degrading enzyme)
- SLC44A2 (solute carrier family 44 member 2 (CTL2 blood group))
- SELENOH (selenoprotein H)
- MBLAC2 (metallo-beta-lactamase domain containing 2)
- PCMTD2 (protein-L-isoaspartate (D-aspartate) O-methyltransferase domain containing 2)
- HOXB8 (homeobox B8)
- GLI4 (GLI family zinc finger 4)
- NFATC2 (nuclear factor of activated T cells 2)
- NDRG1 (N-myc downstream regulated 1)
- NADK2 (NAD kinase 2, mitochondrial)
- RBL2 (RB transcriptional corepressor like 2)
- CHMP1B (charged multivesicular body protein 1B)
- RTN2 (reticulon 2)
- FZD7 (frizzled class receptor 7)
- TTN (titin)
- ELF4 (E74 like ETS transcription factor 4)
- HMGCL (3-hydroxy-3-methylglutaryl-CoA lyase)
- NIPSNAP3A (nipsnap homolog 3A)
- TSPAN6 (tetraspanin 6)
- PRG4 (proteoglycan 4)
- ARSD (arylsulfatase D)
- FBXW4 (F-box and WD repeat domain containing 4)
- PBXIP1 (PBX homeobox interacting protein 1)
- DAP (death associated protein)
- FBXL4 (F-box and leucine rich repeat protein 4)
- CLDN3 (claudin 3)
- IFT140 (intraflagellar transport 140)
- TMEM87B (transmembrane protein 87B)
- SEMA3B (semaphorin 3B)
- THNSL1 (threonine synthase like 1)
- PPL (periplakin)
- TMBIM6 (transmembrane BAX inhibitor motif containing 6)
- TCF7L2 (transcription factor 7 like 2)
- H1-0 (H1.0 linker histone)
- ROBO3 (roundabout guidance receptor 3)
- CHDH (choline dehydrogenase)
- UNKL (unk like zinc finger)
- F5 (coagulation factor V)
- HLA-F (major histocompatibility complex, class I, F)
- ZNF22 (zinc finger protein 22)
- RPS6KA5 (ribosomal protein S6 kinase A5)
- AMZ2 (archaelysin family metallopeptidase 2)
- TXNRD3 (thioredoxin reductase 3)
- SLC25A36 (solute carrier family 25 member 36)
- NPEPL1 (aminopeptidase like 1)
- VTN (vitronectin)
- ZNF646 (zinc finger protein 646)
- CTBS (chitobiase)
- RASSF1 (Ras association domain family member 1)
- LAMB2 (laminin subunit beta 2)
- TCEA3 (transcription elongation factor A3)
- KLHL36 (kelch like family member 36)
- WDTC1 (WD and tetratricopeptide repeats 1)
- BAG1 (BAG cochaperone 1)
- IRS2 (insulin receptor substrate 2)
- OGDHL (oxoglutarate dehydrogenase L)
- IRS1 (insulin receptor substrate 1)
- DHTKD1 (dehydrogenase E1 and transketolase domain containing 1)
- ADGRG6 (adhesion G protein-coupled receptor G6)
- CPN1 (carboxypeptidase N subunit 1)
- PRMT2 (protein arginine methyltransferase 2)
- COQ8A (coenzyme Q8A)
- NTSR1 (neurotensin receptor 1)
- MPZL2 (myelin protein zero like 2)
- AHNAK2 (AHNAK nucleoprotein 2)
- RNASE4 (ribonuclease A family member 4)
- CLYBL (citramalyl-CoA lyase)
- ZNF525 (zinc finger protein 525)
- KIAA1191 (KIAA1191)
- PTPRA (protein tyrosine phosphatase receptor type A)
- NUCKS1 (nuclear casein kinase and cyclin dependent kinase substrate 1)
- SPATA20 (spermatogenesis associated 20)
- SLC2A4RG (SLC2A4 regulator)
- DHRS2 (dehydrogenase/reductase 2)
- CD55 (CD55 molecule (Cromer blood group))
- SLC43A2 (solute carrier family 43 member 2)
- LRP11 (LDL receptor related protein 11)
- MT2A (metallothionein 2A)
- SYTL1 (synaptotagmin like 1)
- ABLIM2 (actin binding LIM protein family member 2)
- MMP14 (matrix metallopeptidase 14)
- SLC49A4 (solute carrier family 49 member 4)
- C1QTNF3 (C1q and TNF related 3)
- PPTC7 (protein phosphatase targeting COQ7)
- MRC2 (mannose receptor C-type 2)
- SERPINE1 (serpin family E member 1)
- TM7SF2 (transmembrane 7 superfamily member 2)
- PDCD4 (programmed cell death 4)
- LMBRD1 (LMBR1 domain containing 1)
- SIRT5 (sirtuin 5)
- ZNF7 (zinc finger protein 7)
- HMGXB4 (HMG-box containing 4)
- TFDP2 (transcription factor Dp-2)
- ALDH6A1 (aldehyde dehydrogenase 6 family member A1)
- H6PD (hexose-6-phosphate dehydrogenase/glucose 1-dehydrogenase)
- CBR4 (carbonyl reductase 4)
- PCBD2 (pterin-4 alpha-carbinolamine dehydratase 2)
- TMLHE (trimethyllysine hydroxylase, epsilon)
- SUSD2 (sushi domain containing 2)
- SPNS1 (SPNS lysolipid transporter 1, lysophospholipid)
- DNLZ (DNL-type zinc finger)
- FOXO1 (forkhead box O1)
- NR3C1 (nuclear receptor subfamily 3 group C member 1)
- MYADM (myeloid associated differentiation marker)
- RIN3 (Ras and Rab interactor 3)
- F2 (coagulation factor II, thrombin)
- ZNF512 (zinc finger protein 512)
- TMT1A (thiol methyltransferase 1A)
- RPUSD3 (RNA pseudouridine synthase D3)
- FBXL20 (F-box and leucine rich repeat protein 20)
- APOBEC3G (apolipoprotein B mRNA editing enzyme catalytic subunit 3G)
- LTBP3 (latent transforming growth factor beta binding protein 3)
- ALPK3 (alpha kinase 3)
- TRIAP1 (TP53 regulated inhibitor of apoptosis 1)
- OPTN (optineurin)
- GPRC5A (G protein-coupled receptor class C group 5 member A)
- ELMO3 (engulfment and cell motility 3)
- F2R (coagulation factor II thrombin receptor)
- MRE11 (MRE11 double strand break repair nuclease)
- DECR2 (2,4-dienoyl-CoA reductase 2)

Down-regulated or lower (149):
- KNL1 (kinetochore scaffold 1)
- CSDE1 (cold shock domain containing E1)
- TACC3 (transforming acidic coiled-coil containing protein 3)
- KLHL22 (kelch like family member 22)
- GATD1 (glutamine amidotransferase class 1 domain containing 1)
- SYAP1 (synapse associated protein 1)
- LZTS1 (leucine zipper tumor suppressor 1)
- RBIS (ribosomal biogenesis factor)
- DNA2 (DNA replication helicase/nuclease 2)
- ECT2 (epithelial cell transforming 2)
- PSRC1 (proline and serine rich coiled-coil 1)
- KPNA2 (karyopherin subunit alpha 2)
- GREB1 (growth regulating estrogen receptor binding 1)
- CHKA (choline kinase alpha)
- EDRF1 (erythroid differentiation regulatory factor 1)
- RIOK2 (RIO kinase 2)
- ENC1 (ectodermal-neural cortex 1)
- GLUL (glutamate-ammonia ligase)
- AEN (apoptosis enhancing nuclease)
- KLHL21 (kelch like family member 21)
- METTL2A (methyltransferase 2A, tRNA N3-cytidine)
- ABCF2 (ATP binding cassette subfamily F member 2)
- SLC1A5 (solute carrier family 1 member 5)
- ANLN (anillin, actin binding protein)
- SESN2 (sestrin 2)
- RASSF7 (Ras association domain family member 7)
- GABARAPL2 (GABA type A receptor associated protein like 2)
- CALCOCO2 (calcium binding and coiled-coil domain 2)
- RNF145 (ring finger protein 145)
- GABARAPL1 (GABA type A receptor associated protein like 1)
- CCNDBP1 (cyclin D1 binding protein 1)
- PFKFB1 (6-phosphofructo-2-kinase/fructose-2,6-biphosphatase 1)
- B4GALT5 (beta-1,4-galactosyltransferase 5)
- MTRR (5-methyltetrahydrofolate-homocysteine methyltransferase reductase)
- ATG4C (autophagy related 4C cysteine peptidase)
- PIMREG (PICALM interacting mitotic regulator)
- RAB3A (RAB3A, member RAS oncogene family)
- GYG1 (glycogenin 1)
- DNAL1 (dynein axonemal light chain 1)
- CENPE (centromere protein E)
- TPM2 (tropomyosin 2)
- KCTD5 (potassium channel tetramerization domain containing 5)
- HMGCR (3-hydroxy-3-methylglutaryl-CoA reductase)
- PTTG1 (PTTG1 regulator of sister chromatid separation, securin)
- BUB1 (BUB1 mitotic checkpoint serine/threonine kinase)
- AMD1 (adenosylmethionine decarboxylase 1)
- SACK1D (scaffolding CK1 anchoring protein D)
- MICA (MHC class I polypeptide-related sequence A)
- TNRC6A (trinucleotide repeat containing adaptor 6A)
- TANC1 (tetratricopeptide repeat, ankyrin repeat and coiled-coil containing 1)
- FPGS (folylpolyglutamate synthase)
- SLC6A6 (solute carrier family 6 member 6)
- PPP2R3A (protein phosphatase 2 regulatory subunit B''alpha)
- PML (PML nuclear body scaffold)
- OSMR (oncostatin M receptor)
- PSAT1 (phosphoserine aminotransferase 1)
- STC2 (stanniocalcin 2)
- AFAP1 (actin filament associated protein 1)
- GCH1 (GTP cyclohydrolase 1)
- HIF1A (hypoxia inducible factor 1 subunit alpha)
- TPGS1 (tubulin polyglutamylase complex subunit 1)
- AURKB (aurora kinase B)
- CDC20 (cell division cycle 20)
- PABPC1 (poly(A) binding protein cytoplasmic 1)
- ODC1 (ornithine decarboxylase 1)
- TYMS (thymidylate synthetase)
- MKLN1 (muskelin 1)
- CDC123 (cell division cycle 123)
- KNSTRN (kinetochore localized astrin (SPAG5) binding protein)
- TOP2A (DNA topoisomerase II alpha)
- UBE2R2 (ubiquitin conjugating enzyme E2 R2)
- SLC1A3 (solute carrier family 1 member 3)
- TRAF5 (TNF receptor associated factor 5)
- MAGEA2 (MAGE family member A2)
- BUB1B (BUB1 mitotic checkpoint serine/threonine kinase B)
- LRR1 (leucine rich repeat protein 1)
- CCNB1 (cyclin B1)
- UBE2S (ubiquitin conjugating enzyme E2 S)
- IP6K2 (inositol hexakisphosphate kinase 2)
- KIF20B (kinesin family member 20B)
- DEPDC7 (DEP domain containing 7)
- MAP1LC3B2 (microtubule associated protein 1 light chain 3 beta 2)
- RAB18 (RAB18, member RAS oncogene family)
- XPR1 (xenotropic and polytropic retrovirus receptor 1)
- DUSP14 (dual specificity phosphatase 14)
- SHCBP1 (SHC binding and spindle associated 1)
- PRELID3B (PRELI domain containing 3B)
- LDLR (low density lipoprotein receptor)
- MTMR4 (myotubularin related protein 4)
- CDC25B (cell division cycle 25B)
- PCLAF (PCNA clamp associated factor)
- ATG4A (autophagy related 4A cysteine peptidase)
- SGO2 (shugoshin 2)
- KIAA0753 (KIAA0753)
- BICD2 (BICD cargo adaptor 2)
- SLC7A11 (solute carrier family 7 member 11)
- DNAJA1 (DnaJ heat shock protein family (Hsp40) member A1)
- HMGCS1 (3-hydroxy-3-methylglutaryl-CoA synthase 1)
- SAMTOR (S-adenosylmethionine sensor upstream of mTORC1)
- ABHD18 (abhydrolase domain containing 18)
- CDC42EP3 (CDC42 effector protein 3)
- GTSE1 (G2 and S-phase expressed 1)
- HECTD1 (HECT domain E3 ubiquitin protein ligase 1)
- PLK1 (polo like kinase 1)
- SLC1A4 (solute carrier family 1 member 4)
- DLGAP5 (DLG associated protein 5)
- SORT1 (sortilin 1)
- RAB43 (RAB43, member RAS oncogene family)
- TTC39B (tetratricopeptide repeat domain 39B)
- MAP7D1 (MAP7 domain containing 1)
- GRB10 (growth factor receptor bound protein 10)
- CDKN3 (cyclin dependent kinase inhibitor 3)
- TTK (TTK protein kinase)
- CDC34 (cell division cycle 34, ubiquitin conjugating enzyme)
- CLSPN (claspin)
- AAGAB (alpha and gamma adaptin binding protein)
- IGFBP2 (insulin like growth factor binding protein 2)
- ZCCHC2 (zinc finger CCHC-type containing 2)
- ANKRD52 (ankyrin repeat domain 52)
- HMMR (hyaluronan mediated motility receptor)
- SHQ1 (SHQ1, H/ACA ribonucleoprotein assembly factor)
- RNF25 (ring finger protein 25)
- SLC9A1 (solute carrier family 9 member A1)
- CHAC2 (ChaC glutathione specific gamma-glutamylcyclotransferase 2)
- SPRTN (SprT-like N-terminal domain)
- SLC39A14 (solute carrier family 39 member 14)
- ZUP1 (zinc finger containing ubiquitin peptidase 1)
- ADCY10 (adenylate cyclase 10)
- HYLS1 (HYLS1 centriolar and ciliogenesis associated)
- SEMA7A (semaphorin 7A (JohnMiltonHagen blood group))
- MIGA2 (mitoguardin 2)
- NUFIP2 (nuclear FMR1 interacting protein 2)
- EIF1AD (eukaryotic translation initiation factor 1A domain containing)
- CCNB2 (cyclin B2)
- SDCCAG8 (SHH signaling and ciliogenesis regulator SDCCAG8)
- CENPH (centromere protein H)
- LTV1 (LTV1 ribosome biogenesis factor)
- CDC6 (cell division cycle 6)
- ALKBH6 (alkB homolog 6, nucleotide demethylase)
- TTPA (alpha tocopherol transfer protein)
- KCTD17 (potassium channel tetramerization domain containing 17)
- ZMYND19 (zinc finger MYND-type containing 19)
- RRM2 (ribonucleotide reductase regulatory subunit M2)
- DNAJB5 (DnaJ heat shock protein family (Hsp40) member B5)
- PRR11 (proline rich 11)
- ZFAND5 (zinc finger AN1-type containing 5)
- KMT5A (lysine methyltransferase 5A)
- CEP55 (centrosomal protein 55)
- RAD54B (RAD54 homolog B)
